Set: fluorouracil mus musculus gpl81  gds771 chdir
Species: Mus musculus
Database: Enrichr library Drug Perturbations from GEO 2014
Study: GDS771
Set type: genes differentially expressed after treatment with a drug or compound
Resource: http://www.ncbi.nlm.nih.gov/geo/

Up-regulated or higher (151):
Rack1, Mcl1, Rpl34, Ewsr1, Jarid2, Glud1, AU020206, Ago2, Baz1b, Gsk3a, Rpl5, Ankrd33b, Cmip, Cnbp, Ddx3x, Brox, Eef1a1, Atxn2, Otud4, Cd24a, Dennd5a, Elovl5, Nrip1, Ptma, AI837905,
Dynll2, Eif1, Clic4, Lmo2, Srsf7, Rela, Gtf2i, Son, Slc20a1, Srsf5, Rps11, Wnk1, Pum2, Tut7, Rpl3, Sp1, Gpd2, Ahnak, Saraf, Vmp1, Itsn1, Pisd, Retreg1, Gnai3, Gdi1,
Nucleolin, Rps3a1, Bach1, Srrm1, Cd93, Gm4354, Jund, Rpl10a, Akirin2, Dnaaf10, Rplp1, Arglu1, Chd4, Cct4, Mapk14, Brd4, Eef2, Etnk1, Pcx, Ski, Hif1a, Nfkb1, Lats2, Pabpc1, Arpc2,
Cd164, Basp1, Zc3h11a, Tax1bp1, Cytip, Fos, Tab2, Eif4a2, Csnk1a1, Klf9, Ss18, Gas5, Upf3b, Calm2, 161913_R_AT, Cbfb, Tmod3, Taf9-ps, Rps4x, Smc4, Eif2s2, Zfand5, Tsc22d1, Rps3, Ahcyl1,
Tial1, Gm15772, Cltc, Iqgap1, Ly6e, Prpf6, Ddx17, Tpt1, Cd47, Dek, Klf4, Atp5pf, Ddx6, Pptc7, Rps28, Rac1, Clk1, Mprip, Rps18-ps6, Gm12191, Rps24, Usp7, Ldha, Fam107b, Gm15421,
Arfgap2, Sf3b1, Trim25, Atp2a3, Plgrkt, Arf4, Hspa9, Mtf2, Trafd1, Ivns1abp, Rpl28, Cd1d1, Tuba1a, AI153421, Psma3, Mef2d, Dnaja1, AA407107, Kctd12, Rps12, Gm10845, Ctla2b, Rsrp1, Bnip2, Myb,
Fosb

Down-regulated or lower (50):
- Gpi1 (glucose-6-phosphate isomerase 1)
- Rps19 (ribosomal protein S19)
- Ccng1 (cyclin G1)
- Nras (Nras proto-oncogene, GTPase)
- Rpl18 (ribosomal protein L18)
- Rbm14 (RNA binding motif protein 14)
- Rps23 (ribosomal protein S23)
- Taf1d (TATA-box binding protein associated factor, RNA polymerase I, D)
- Nhp2 (NHP2 ribonucleoprotein)
- Cox6c (cytochrome c oxidase subunit 6C)
- Rps17 (ribosomal protein S17)
- Atp5if1 (ATP synthase inhibitory factor subunit 1)
- LOC100044627
- B2m (beta-2 microglobulin)
- Tgtp2 (T cell specific GTPase 2)
- Rpl8 (ribosomal protein L8)
- Rplp0 (ribosomal protein lateral stalk subunit P0)
- Ran (RAN, member RAS oncogene family)
- Pla2g12a (phospholipase A2, group XIIA)
- Emp3 (epithelial membrane protein 3)
- Myl12b (myosin, light chain 12B, regulatory)
- Gabarapl1 (GABA type A receptor associated protein like 1)
- Dynll1 (dynein light chain LC8-type 1)
- Rps26 (ribosomal protein S26)
- Glrx3 (glutaredoxin 3)
- Nsun2 (NOL1/NOP2/Sun domain family member 2)
- Rbm3 (RNA binding motif (RNP1, RRM) protein 3)
- Rpl7a (ribosomal protein L7A)
- Frrs1 (ferric-chelate reductase 1)
- Rpl41 (ribosomal protein L41)
- Actb (actin, beta)
- Gm14438 (predicted gene 14438)
- Itm2b (integral membrane protein 2B)
- Ybx1 (Y box protein 1)
- Ly6a (lymphocyte antigen 6 family member A)
- Ywhaq (tyrosine 3-monooxygenase/tryptophan 5-monooxygenase activation protein theta)
- Tapbp (TAP binding protein)
- Rpl13 (ribosomal protein L13)
- Rpl23a (ribosomal protein L23A)
- Ftl1-ps2 (ferritin light polypeptide, pseudogene 2)
- Atp5f1a (ATP synthase F1 subunit alpha)
- Zmat3 (zinc finger matrin type 3)
- Nop10 (NOP10 ribonucleoprotein)
- Gapdh (glyceraldehyde-3-phosphate dehydrogenase)
- Ddit4 (DNA-damage-inducible transcript 4)
- 102098_AT
- Rabac1 (Rab acceptor 1 (prenylated))
- Hmgn1 (high mobility group nucleosomal binding domain 1)
- Hspa8 (heat shock protein family A (Hsp70) member 8)
- Rbm17 (RNA binding motif protein 17)
